Organism: Homo sapiens
Source: Enrichr library L1000 Kinase and GPCR Perturbations
Set type: genes differentially expressed after knockdown, knockout, mutation or overexpression of the named gene
Resource: https://clue.io/

Up-regulated or higher (300):
AAK1, ABCB4, ABCB6, ABO, ACAD10, ADAMTS13, ADAMTS6, AHCYL1, AHI1, AIP, AKAP3, ANGPT1, AP2B1, APOC2, APOL2, ARFGEF2, ARHGDIA, ARNT, ATP5F1B, ATP5ME, BAZ1B, BBS1, BCL2, BIN3-IT1, BORCS8,
BRAF, BRCA1, BRF1, C1orf116, C2orf72, C9, CA5A, CACNA1B, CAMSAP1, CCDC88A, CCDC9, CCN3, CCR6, CCT8L2, CD69, CDKL2, CEBPG, CENPU, CEP170B, CFAP410, CFAP70, CHRD, CIRBP, CLEC16A, CLEC4E,
CLK2, COMMD9, CPSF1, CPSF4, CRK, CST6, CST8, CUL4B, CXCL9, CXCR3, DBNDD1, DHX38, DHX40, DIAPH1, DLX6, DMD, DNAH2, DPF3, DSE, DYRK1B, ECH1, ELL, ELL2, ERGIC2, EXTL2,
EYA3, F12, F2RL1, FAM182A, FAM50B, FAN1, FCER1A, FEM1B, FETUB, FHL5, FKBP6, FLNB, FRMD8, FUT2, FZR1, GABARAPL3, GATAD1, GEMIN4, GFER, GFOD1, GGA2, GOLGA8A, GPR6, GPT, GRAP2,
GRIK1, GRM6, GRN, GSTCD, HCG26, HIF3A, HLA-DOB, HMGCS1, HNF1A, HNRNPA0, HPSE2, HRH2, HSPA4L, IFT81, IGLV4-60, INPP4A, IQSEC3, ITGA9, KAT8, KCNA4, KCND3, KCNH2, KCTD20, KIR2DL2, KLRK1,
LAMTOR3, LETM1, LILRA4, LOC100131510, LOC100507009, LOC399904, LOC79999, LRRC31, LY9, LYPLA2, MAL, MAP3K11, MARCHF5, MARK4, MATN1, MAX, MBOAT7, MECOM, MED27, MED6, MEGF6, MFAP1, MGC2752, MLLT10, MRPL33,
MRPL9, MTERF1, MTF1, MTREX, MVP, MYL7, NAA80, NDUFAF5, NDUFS6, NEBL, NECAB3, NENF, NFATC3, NFIX, NFKB1, NFX1, NR2C2, NUMA1, NUP88, OCLM, ODAD2, OR12D2, OR51E2, OR7E36P, ORC5,
OSBPL2, OSER1, P2RX3, PARP3, PCCB, PCID2, PDCD5, PDCD6, PDLIM5, PHAF1, PHYHIP, PIAS1, PLA2G2D, PLCB1, PNO1, POU2F2, PRKAG2, PRKCG, PRKN, PRKY, PRORP, PSG7, PSMA3, PTH2R, PUS7,
PXN, RAB2A, RARB, RASAL1, RAX, RBM23, RELN, REPS2, RFX7, RGS12, RGSL1, RHEB, RNASEH1, RNF113A, RNF39, RNPS1, ROBO4, RPAP1, RPL10, RPL13, RPL18, RPL39, RPS3, RTEL1, RTF1,
S1PR2, SARS2, SCAND2P, SCFD1, SDK2, SERPINB8, SHOX, SIDT2, SIGLEC15, SIGMAR1, SIRPB1, SLC16A3, SLC22A7, SLC25A30, SLC25A5, SLC27A5, SLC6A11, SLC9A7, SMIM8, SMO, SNED1, SNRNP35, SPAG8, SSX1, STAG1,
STAT1, SUV39H2, SYNJ2, TAAR5, TAP2, TBC1D19, TBC1D31, TBX6, THOC2, TLR4, TMCO6, TMPO, TOMM20, TOMM34, TPRA1, TRAF3IP3, TRAPPC2L, TRAPPC9, TRIOBP, TSC2, TSPAN5, TSPO, TTC1, TUBA8, TUBGCP2,
UBTD1, USO1, USP33, UTRN, VAPA, VEZT, VRK3, WAC, WDTC1, WFDC2, WNT16, ZBTB43, ZKSCAN1, ZMYM4, ZNF205, ZNF280B, ZNF324B, ZNF329, ZNF510, ZNF646, ZNF750, ZNF767P, ZNHIT1, ZSCAN2, ZZZ3

Down-regulated or lower (300):
ABCC2, ABCG2, ACAP2, ACTB, ACTL7A, ACTR1B, ACYP1, ADAM18, ADGB, ADGRG6, ADRA1A, AGA, ALKBH1, ANKS1B, ANP32A-IT1, ASB4, ATOH1, ATP2A1, ATP2B3, AZGP1P1, BCL6, BCS1L, BLZF1, BRDT, BTBD18,
BTD, BTF3P11, C1orf50, C2CD5, C6orf62, C9orf40, CA3, CACNA1G, CALM2, CBLN1, CCAR2, CDH8, CDKL5, CDKN2C, CENPO, CENPQ, CERT1, CFAP298, CLEC4M, COL19A1, CPA1, CSTF2T, CTAGE11P, CTRB2, CTSK,
CYCS, DBI, DCUN1D4, DEF8, DELEC1, DEPP1, DGKQ, DIAPH2-AS1, DIS3, DLGAP1, DNAJC13, DRD3, DRG2, DYNC1LI2, E2F8, EIF2B5, EIF5, ELOA2, EOGT, EPB42, EPM2A, ERLIN2, ESR1, FAM124B, FAM168A,
FAM66D, FAM90A1, FGF12, FGF22, FKBP8, FKRP, FLJ20712, FN3K, FOXD3, FOXRED2, FSCN2, FZD3, GABRA3, GABRG3, GAD2, GCM2, GIPR, GLI3, GLO1, GLP2R, GLRA1, GPR107, GPR135, GRIN2D, GRK5,
GSC2, GTF3C5, GYG2, H2BC13, H2BC4, H3C8, H4C5, H4C6, H4C7, HEMK2, HIRIP3, HOXB8, HOXD12, HOXD13, HSD11B2, HSPA1L, HSPA8, IAPP, IFNA1, IFT74, IL12B, IL1RN, IL23A, IL5, IL5RA,
ITSN1, JADE3, JAK1, JAK3, KCNH1, KHNYN, KRT33B, KRT36, LAS1L, LBX1, LFNG, LHX5, LLPH, LMF1, LOC100130741, LOC100131825, LOC100287483, LOC100507619, LOC57399, LOC729799, MACO1, MAGEB1, MAPK1IP1L, MCHR1, MDFI,
MDM2, MED4, MEP1B, MEX3C, MMP16, MMP17, MORF4L2, MOSPD3, MRPL19, MRS2, MSH4, MTMR7, MTRF1L, MUC13, MYL12B, MYL2, MYO16, MYO7B, NABP1, NDST4, NDUFB2, NDUFB7, NECTIN3, NOCT, NOP14-AS1,
NOP16, NPVF, NR1I3, NSL1, NTN3, NTS, NUDT9, NUP50, OR3A2, PAEP, PAPSS1, PAX3, PCCA, PCDH7, PCDHB17P, PCYT1B, PDE5A, PDZD7, PEX14, PFKFB3, PIH1D1, PIN1P1, PIN4, PJA1, PLA2G1B,
PLPP3, PNLIPRP2, POLR3E, POM121L2, PPP1R3A, PPP6R1, PPY2P, PRDM16, PRDM9, PRM1, PSMA2, PSMB6, PTGDR, PTPN1, PTTG2, PYGO1, PYHIN1, RAB7A, RAP2C, RASAL2, RAVER2, RBM34, RBMXL2, RGS11, RIPK2,
RIPPLY3, RLBP1, RPL7A, RPS20, RREB1, RSU1, S1PR5, SCN1A, SCN9A, SDC3, SELENOT, SHH, SIGLEC9, SIRAL2, SKA1, SLC17A6, SLC18A1, SLC22A6, SLC26A1, SLC47A1, SLC66A3, SLFN12, SLIT3, SMG7-AS1, SMPDL3B,
SNTB2, SOX1, SPAG6, SPATA6L, SPHK2, SPINT3, SPO11, SRD5A3, ST3GAL6, ST8SIA2, ST8SIA3, STEEP1, SUMO1, TAF11, TAOK1, TAS2R9, TBCE, TBX3, TFDP2, THNSL1, TMCO1, TMT1A, TNP2, TOP3A, TRA2B,
TRAPPC6A, TRIM15, TRIM48, TRMT44, TTN, TYRO3, UGT2B17, UTF1, VANGL1, VPS13C, WASHC5, WNT1, YWHAZ, ZBTB6, ZFR2, ZNF142, ZNF174, ZNF180, ZNF184, ZNF207, ZNF41, ZNF442, ZNF606, ZNF771, ZPR1P1

Set: VN1R4 knockdown 96h HT29
